# Increased/decreased resistance to virus in Vero-E6|VERO C1008, Virus: SARS-CoV-2 (Severe acute respiratory syndrome coronavirus 2)

Organism: Chlorocebus sabaeus
Source: BioGRID ORCS
Library: CRISPRn Targeted Library (Flynn, 2021) (CRISPRn, knockout, Cas9)
Format: Pool, positive and negative selection
Genes scored: 1345
Analysis: Delta Z scores
Hit criterion: Score.1 (Z-score) < 0.0 AND Score.2 (FDR) <= 0.001 OR Score.1 (Z-score) > 0.0 AND Score.2 (FDR) <= 0.001
Study: Flynn RA (2021), PMID 33743211

A custom mini-pool library was used that targeted 1,331 SARS-CoV-2 interactome proteins to screen for factors that impact virus-induced cell death. The viral screen identified genes that confer resistance (pro-viral) or sensitization (anti-viral) when targeted by sgRNAs. These are indicated by a positive Z-score for enrichment (pro-viral genes knocked out) or depletion (anti-viral genes knocked out), respectively, with a conservative significance threshold of  FDR =< 0.001.

Hits (529):
ACE2, CTSL, SMARCA4, AKAP8, DRG1, TRMU, MARS2, EEF1G, RBM47, SAFB2, PSMA3, KIF5B, LETM1, CSDE1, ZC3H15, FXR2, PSMC6, FMR1, HNRNPF, NUFIP2, HAT1, RCC1, PSMD11, VASP, RPL6,
CEP41, HMGB1, NAP1L4, PRPS1, TMEM40, POR, TACO1, DDX39A, KRT15, DNAJB1, SELENOO, YWHAE, SBDS, GIPC1, LMNA, PPIB, KTN1, PDCD6, GPI, NDUFA12, NCAPD2, STT3A, SLC25A13, ANP32B, STX7,
TRAM1, DDX18, TNPO1, CDK11A, CAP1, NDUFA5, TRIM56, RTRAF, CBR4, MSN, SET, LSG1, NDUFV2, CUL3, ENO3, STOML2, ZC3HAV1, TSLIG3B, CORO1B, TUBB3, CAPNS1, CSTF2, IGF2BP3, ATXN2, UBE2L3,
EIF3D, STRBP, KRT18, SPAG17, MYOM1, LOC103219957, YTHDF1, FLII, PAIP1, DDX39B, WARS1, HELZ, RBM45, TPM2, LOC103247048, LOC103219015, ARHGAP5, NLN, ACSL4, MRM2, CAPRIN1, HUNK, UPF1, TRA2B, VIM,
SLC25A5, HSD17B4, LOC103238262, ATP5PB, PRKAR1A, GRPEL1, TSLIG3A, ERP44, CDKN2AIP, APRT, DNM2, PRMT1, JAGN1, HBB, LOC103242383, DERPC, GLRX5, LOC103242384, PQBP1, CCS, U2AF2, ZNF326, KRT73, U2SURP, ARPC4,
GSS, ME2, PREP, NAPRT, PHPT1, G3BP2, MYOF, PYGL, OSTC, MTTP, COPB2, UHRF1, PKP2, NDUFA6, ATPAF2, HTATIP2, LGALS7, FAM50A, SULT2A1, PARK7, SH3BGRL3, UBE2D2, EEF1D, RNH1, GAMT,
RPS9, LOC103225124, ZNF787, SPTBN1, ZSWIM8, DFFA, MARS1, TGM2, DMD, VDAC2, KIF2C, EWSR1, DPYD, QKI, SNRPB, DCPH1, NQO1, SEPTIN2, FAM120C, CMPK1, MDH1, GORASP2, DDX1, MSI1, CRAT,
RNY1, FGG, ISOC2, PPP2CA, PDS5A, CAT, DIABLO, HADH, UBAP2, ATXN10, RAVER2, ELMOD2, ZC3H7A, HNRNPAB, AASS, TIAL1, LOC103218526, EIF3I, ERAL1, PARP1, RPS27A, ZC3HAV1L, SNRPA, SMARCA5, FABP1,
PSMB2, SMS, GDI2, PGD, SNRPA1, CSRP1, LDHB, MAP1B, EIF3L, MCM4, HSPA4, DERA, CSK, DDX6, NOMO1, PSMD6, PUF60, LSM12, PRDX5, CHTOP, HBA1, TARS1, PPP1R7, SRP72, ADRM1,
DCD, TUBB, MID1IP1, ALDOC, RPS16, GALK1, TOMM22, PSMD12, NARS1, WDR12, ZNF438, VCP, ACTR1A, H1-2, PYGM, HMGN1, NACA, IARS1, HNRNPH3, MTOR, QRSL1, XRCC5, BTF3, BCAM, CPSF1,
AK1, ST13, PSMC1, IPO7, TES, DUSP3, PFKM, POLR2B, PRDX4, RAB6A, KRT78, NUDT21, EIF6, ILF2, DCTN2, MTHFD1, NDUFAF3, PKM, PPP4C, RPL15, NMT1, ARG1, FDFT1, DHCR7, COPA,
UBE2N, TRIP10, S100P, CCDC47, HNRNPR, RPS28, STAU2, XRCC6, ARHGAP1, ERMP1, ACAT2, LOC119623343, DBNL, DDX3X, LIG3, RPL34, H1-4, ACTC1, SF1, ABHD10, NAA15, MRPL12, SAR1A, HMGCS1, UBE2K,
ATP5PD, SF3B1, RAB1A, PVALB, RPS25, RPL5, NOVA1, ANP32E, RPS18, PSAT1, EIF5, SHFL, MVK, CPA4, KIF1B, ELAVL1, SMG6, SNRPF, FARS2, PSMA1, TBL2, LRRC59, LOC103216195, PSPH, PRKCSH,
PTPN1, ALYREF, MAPK1, DDX23, CKM, HSD17B2, PEBP1, ADSL, TAF15, PPP1CA, GFPT1, MTREX, YWHAZ, QARS1, CDC37, PABPC1, GTF2I, EIF5A, IPO9, CCT5, MRPL24, PRXL2A, NES, LOC103225268, PLIN3,
NT5C3A, ALDH1A1, RPL3, BPNT1, SNRNP70, YWHAB, RAB5A, MCM6, LDHA, RBFOX2, DIS3, RNY3, PELO, CKAP5, EIF2S3, LOC103228813, LUC7L, MRPL39, RPL21, DDX5, SMG8, SERBP1, ARHGAP23, CABIN1, EEF1A1,
SYNE2, HGD, PSPC1, RTCB, EIF3A, TPI1, ERH, SUGT1, CSTF1, CAPZB, XPO1, SRSF3, TBCE, COPZ1, METAP1, DNAJA1, RPL26, NCOA5, BCCIP, CNDP2, PGAM1, MCM5, RPL7A, DNMT1, DYNLL1,
HNRNPU, HNRNPA3, UBP1, CNOT2, GART, MICALL1, YTHDF2, GSPT1, LARP1, SRSF1, TRIM25, ARIH2, DDX47, MRPL37, CCT2, HNRNPK, CLIC4, PSMD5, RPL28, CSRP2, DUT, SMC2, BCAS2, CAD, MCM7,
PSMA6, LSM14B, SAE1, FIP1L1, NDUFS2, INF2, TLN1, PCYT2, WDR33, CDSN, GSK3B, BLVRA, NAPG, DLST, EIF4H, NUP43, EEF2, PPP2R1A, STIP1, ATIC, FDPS, PSME3, CDK2, HNRNPH1, RBMS1,
BAZ1A, GEMIN5, CKAP4, PRPF40A, ANXA5, CCAR2, HNRNPD, PRP4K, RPS15, G6PD, CCT3, TARDBP, IPO5, RBMX, RAD23B, CANX, IMPDH2, RPN1, EIF4G3, PSMG1, SYNCRIP, TUBA1A, CDK6, P4HB, GRB7,
TUBA1B, H3C15, CFL1, TKT, UMPS, SSBP1, USP7, CRNKL1, RBM10, SLTM, HNRNPL, RPL12, DDOST, PDIA4, PRPF38A, TMEM33, ACIN1, RPL24, U2AF1, EIF4E, RPL18A, PPP1CB, ABCE1, HSPH1, SUMO2,
FEN1, KPNA2, NSFL1C, GMPS, NSUN4, DHX38, RPL37A, NUCLEOLIN, AQR, OTUB1, CTPS1, CDC40, NF2, SNRPC, DHX15, HNRNPA2B1, ZC3H4, EFTUD2, PRKRA, RPS19, SUB1, HIRA, RBM39, UBR4, PSMB3,
UGP2, HSPA8, NONO, COASY

Cells: Vero-E6|VERO C1008 (African green monkey kidney cell line)
Setup: Virus Exposure, 7 Days, Virus: SARS-CoV-2 (Severe acute respiratory syndrome coronavirus 2)
Phenotype: response to virus
